CPC014 PC3 6H-s1053-10.0
Homo sapiens, Enrichr library LINCS L1000 Chem Pert

Set type: genes differentially expressed after treatment with a drug or compound
Resource: https://clue.io/

Up-regulated or higher (109):
- ADAMTS7 (ADAM metallopeptidase with thrombospondin type 1 motif 7)
- ADCK2 (aarF domain containing kinase 2)
- ALG12 (ALG12 alpha-1,6-mannosyltransferase)
- ALG8 (ALG8 alpha-1,3-glucosyltransferase)
- ANK1 (ankyrin 1)
- AP1S1 (adaptor related protein complex 1 subunit sigma 1)
- APAF1 (apoptotic peptidase activating factor 1)
- APMAP (adipocyte plasma membrane associated protein)
- APOE (apolipoprotein E)
- ASAP3 (ArfGAP with SH3 domain, ankyrin repeat and PH domain 3)
- ASPH (aspartate beta-hydroxylase)
- ASPN (asporin)
- ATF1 (activating transcription factor 1)
- ATP2B3 (ATPase plasma membrane Ca2+ transporting 3)
- ATP6V0A1 (ATPase H+ transporting V0 subunit a1)
- BCKDHB (branched chain keto acid dehydrogenase E1 subunit beta)
- BMP3 (bone morphogenetic protein 3)
- CA4 (carbonic anhydrase 4)
- CAD (carbamoyl-phosphate synthetase 2, aspartate transcarbamylase, and dihydroorotase)
- CAPN10 (calpain 10)
- CASKIN2 (CASK interacting protein 2)
- CCDC144A (coiled-coil domain containing 144A)
- CCDC33 (coiled-coil domain containing 33)
- CCL5 (C-C motif chemokine ligand 5)
- CCND1 (cyclin D1)
- CD4 (CD4 molecule)
- CEP72 (centrosomal protein 72)
- CHMP4A (charged multivesicular body protein 4A)
- CIB2 (calcium and integrin binding family member 2)
- CLIP1 (CAP-Gly domain containing linker protein 1)
- COL4A3 (collagen type IV alpha 3 chain)
- COPS8 (COP9 signalosome subunit 8)
- COX7C (cytochrome c oxidase subunit 7C)
- CPA2 (carboxypeptidase A2)
- CYLD (CYLD lysine 63 deubiquitinase)
- CYP3A43 (cytochrome P450 family 3 subfamily A member 43)
- DCP1A (decapping mRNA 1A)
- DKK3 (dickkopf Wnt signaling pathway inhibitor 3)
- DLEC1 (DLEC1 cilia and flagella associated protein)
- EHMT1 (euchromatic histone lysine methyltransferase 1)
- EI24 (EI24 autophagy associated transmembrane protein)
- EIF1AX (eukaryotic translation initiation factor 1A X-linked)
- ENPP1 (ectonucleotide pyrophosphatase/phosphodiesterase 1)
- FAM149B1 (family with sequence similarity 149 member B1)
- FBXL12 (F-box and leucine rich repeat protein 12)
- FERMT2 (FERM domain containing kindlin 2)
- FUT9 (fucosyltransferase 9)
- GHRHR (growth hormone releasing hormone receptor)
- GYS1 (glycogen synthase 1)
- H2BC8 (H2B clustered histone 8)
- HCN2 (hyperpolarization activated cyclic nucleotide gated potassium and sodium channel 2)
- HDAC6 (histone deacetylase 6)
- HLA-DRA (major histocompatibility complex, class II, DR alpha)
- HNRNPH3 (heterogeneous nuclear ribonucleoprotein H3)
- HTR5A (5-hydroxytryptamine receptor 5A)
- ID4 (inhibitor of DNA binding 4)
- IDH2 (isocitrate dehydrogenase (NADP(+)) 2)
- IDH3A (isocitrate dehydrogenase (NAD(+)) 3 catalytic subunit alpha)
- IFT74 (intraflagellar transport 74)
- IL27RA (interleukin 27 receptor subunit alpha)
- INF2 (inverted formin 2)
- ING1 (inhibitor of growth family member 1)
- IPO7 (importin 7)
- ISOC1 (isochorismatase domain containing 1)
- KAT2B (lysine acetyltransferase 2B)
- KAZN (kazrin, periplakin interacting protein)
- KCNMA1 (potassium calcium-activated channel subfamily M alpha 1)
- KCNQ1 (potassium voltage-gated channel subfamily Q member 1)
- LAMA2 (laminin subunit alpha 2)
- LEPR (leptin receptor)
- LRPAP1 (LDL receptor related protein associated protein 1)
- MACROH2A1 (macroH2A.1 histone)
- MTERF3 (mitochondrial transcription termination factor 3)
- NAV2 (neuron navigator 2)
- NOP14-AS1 (NOP14 antisense RNA 1)
- NOS3 (nitric oxide synthase 3)
- NPM1 (nucleophosmin 1)
- NPR2 (natriuretic peptide receptor 2)
- NPTN (neuroplastin)
- NR2E3 (nuclear receptor subfamily 2 group E member 3)
- NR3C1 (nuclear receptor subfamily 3 group C member 1)
- NRF1 (nuclear respiratory factor 1)
- NRG1 (neuregulin 1)
- NRSN2 (neurensin 2)
- NRTN (neurturin)
- P2RY14 (purinergic receptor P2Y14)
- P2RY2 (purinergic receptor P2Y2)
- PPP1R7 (protein phosphatase 1 regulatory subunit 7)
- PPP2R5B (protein phosphatase 2 regulatory subunit B'beta)
- PPP2R5C (protein phosphatase 2 regulatory subunit B'gamma)
- PSG1 (pregnancy specific beta-1-glycoprotein 1)
- PTPRC (protein tyrosine phosphatase receptor type C)
- PVALB (parvalbumin)
- PVR (PVR cell adhesion molecule)
- RARB (retinoic acid receptor beta)
- RBCK1 (RANBP2-type and C3HC4-type zinc finger containing 1)
- RENBP (renin binding protein)
- RETREG2 (reticulophagy regulator family member 2)
- RRAGA (Ras related GTP binding A)
- SFI1 (SFI1 centrin binding protein)
- SKIC2 (SKI2 subunit of superkiller complex)
- SPAG7 (sperm associated antigen 7)
- SPIDR (scaffold protein involved in DNA repair)
- TCF21 (transcription factor 21)
- TMEM230 (transmembrane protein 230)
- TMEM97 (transmembrane protein 97)
- UBE2C (ubiquitin conjugating enzyme E2 C)
- YWHAE (tyrosine 3-monooxygenase/tryptophan 5-monooxygenase activation protein epsilon)
- ZNF329 (zinc finger protein 329)

Down-regulated or lower (24):
- AGAP1 (ArfGAP with GTPase domain, ankyrin repeat and PH domain 1)
- ARAP2 (ArfGAP with RhoGAP domain, ankyrin repeat and PH domain 2)
- BGN (biglycan)
- CEP135 (centrosomal protein 135)
- CHD3 (chromodomain helicase DNA binding protein 3)
- CYP2A7 (cytochrome P450 family 2 subfamily A member 7)
- EED (embryonic ectoderm development)
- FHL2 (four and a half LIM domains 2)
- FKBP4 (FKBP prolyl isomerase 4)
- GAS2 (growth arrest specific 2)
- GNPDA1 (glucosamine-6-phosphate deaminase 1)
- HROB (homologous recombination factor with OB-fold)
- IFNA2 (interferon alpha 2)
- JMJD6 (jumonji domain containing 6, arginine demethylase and lysine hydroxylase)
- LPGAT1 (lysophosphatidylglycerol acyltransferase 1)
- MELK (maternal embryonic leucine zipper kinase)
- NFKBIE (NFKB inhibitor epsilon)
- RFX5 (regulatory factor X5)
- RPN1 (ribophorin I)
- STAT5B (signal transducer and activator of transcription 5B)
- TFDP1 (transcription factor Dp-1)
- TLCD3A (TLC domain containing 3A)
- XPNPEP1 (X-prolyl aminopeptidase 1)
- ZNHIT2 (zinc finger HIT-type containing 2)
